# BD-85-OV63_0.01uM

Organism: Homo sapiens
Source: Harmonizome dataset NIBR DRUG-seq U2OS MoA Box Gene Expression Profiles
Set type: drug perturbation
Association: gene-drug perturbation associations by differential expression of gene following drug perturbation
Measurement: gene expression by RNA-seq

Dose=0.01uM, Laropiprant, Prostanoid DP (DP1) Antagonists targeting PTGDR (Novartis, 9867642)

Increased expression (10):
- RPL31 (ribosomal protein L31)
- PPDPF (pancreatic progenitor cell differentiation and proliferation factor)
- SERP1 (stress associated endoplasmic reticulum protein 1)
- PGP (phosphoglycolate phosphatase)
- KLRC2 (killer cell lectin like receptor C2)
- HSPB1 (heat shock protein family B (small) member 1)
- CDC20 (cell division cycle 20)
- RHOG (ras homolog family member G)
- RBP5 (retinol binding protein 5)
- PRRX2 (paired related homeobox 2)

Decreased expression (1):
TCHP

Link: https://pubchem.ncbi.nlm.nih.gov/compound/9867642
